BRD-K33912919
Homo sapiens, Harmonizome dataset LINCS L1000 CMAP Chemical Perturbation Consensus Signatures

Set type: small molecule perturbation
Association: gene-small molecule associations by differential expression of gene following small molecule perturbation
Measurement: gene expression by L1000 assay

Increased expression (55):
RPS4Y1, CDC42SE1, KIAA0753, DVL3, TMPRSS6, RAPGEF3, CHAF1A, PMP22, GDF3, FUT8, LYST, TFAP2C, TMEM248, ADAM30, IGSF3, NFX1, MIER2, ASIC4, SPTBN4, MAP4K4, PLA2G6, FGD1, GJC2, SEMA6C, AQP2,
CLK2, CHRND, RPS2, ANKRD17, CTNND1, KLK12, BATF, ANKRD28, RASL10A, CUL9, RSPH6A, GDF9, DUSP2, CLDN15, LSM7, DRD2, DEPDC5, UBOX5, RAB17, P2RX2, LIM2, AMH, PRSS53, GGT1, CORO1A,
PROP1, MAMLD1, CCL22, TPD52, PTCH2

Decreased expression (230):
RAD21L1 FBXO11 ANKRD36BP2 PCDHA2 MSX2 ALDOA ZNF780B SPATA31F2P ZBTB33 STAMBPL1 MROH9 XIC EPHA3 IFNA2 ZNF157 FAM13C THAP11 CDC14A SYCE1L MTNR1A ZNF155 MAGEB3 IMPG1 ADGB ADGRV1
MORC1 PKD2L2 CDH13 VENTXP1 TNP2 NPY2R CCDC144A RAB9BP1 DMC1 PDE6C TRIM8 NGRN BPESC1 MC2R OR2F2 MTRF1L RAVER2 KRTAP9-9 IFNA8 EPHA7 ZNF234 ZNF80 MCF2L2 AP4E1 AGBL3
TRMT44 GCM2 DHFRP3 ARHGAP11A OR2W1 ZNF81 DAXX GP5 MYO7B GLRA3 EXOSC1 KCNV1 KRTAP4-7 MRPS18C KRTAP1-3 ATXN2L PCDH11X TCHH CDY1 HNRNPA3P1 SLC4A10 ADAMTS20 PAX4 ZNF674 TPH1
ABCD2 SPTA1 CFAP68 HERC4 SLC25A31 FCGR1A NIN VHL SH3BP5 POLR1F PSMD9 BTC RAG2 IFNA5 HRH4 NRTN GRM6 LCOR DOLPP1 PIGT PTGDR2 GYPE ASB4 CYSLTR1 ELP1
TLL1 CNTN5 CLCA3P DRC8 CMKLR2 ESM1 TAAR3P DIRAS2 TAS2R9 PTH USH2A TMOD2 PRG4 CTAGE1 DIAPH3 TDRD1 GNB1 ATXN3L SPACA1 FXN PDE3A SPO11 GSC2 CADPS EXO5
ABCC9 PHF14 HIF1AN ZNF407 CFAP43 NDUFC1 GABRA6 ADAM3A SLC35F5 CDH9 KNL1 SCN1A CNKSR2 CEP295 GNRHR TEX12 OR3A2 COXFA4L2 ZNF749 KRT35 CNR2 SNX29P2 NDUFAF5 FGF20 CRYBA1
CCDC86 NHLH2 IQCH CCNJ PTGFR TM7SF3 ZNF695 KIF24 EN1 SMIM2 GNRH1 PMCHL1 NPVF GTF2A1 ZNF484 PBOV1 BRINP2 RFPL1 HTR2C P2RY10 MEOX2 UBIAD1 SGCB POU2F3 SUSD5
FAM135A DLGAP1 NCAN GNGT1 PHF24 LATS1 QSER1 THTPA MTMR8 ZSCAN5A LRP1B H2BC17 TMEM156 PRDM9 ZIC1 ZMYM6 GRM5 OR2J3 PPM1E ZNF549 PNLIPRP2 GPR85 TRPC3 PPEF2 DNAI2
TRAF3IP3 RAB40A ELF2 TAS2R10 PAPOLB PAIP1 ADCY10 TXK SCAND1 PPP4R3B DSC1 FBXL14 ZBTB6 IL12B ZBTB3 ANK1 TOX4 CCR6 OR7A10 CAT CYP26B1 CLEC2D CDC20 RCAN3 TRPC5
ULK4 DNAH2 PCDHB8 FAM186A ADGRE3
